# LJP006 BT20 24H-CGP-60474-1.11

Organism: Homo sapiens
Source: Enrichr library LINCS L1000 Chem Pert
Set type: genes differentially expressed after treatment with a drug or compound
Resource: https://clue.io/

Up-regulated or higher (82):
- ADH1B (alcohol dehydrogenase 1B (class I), beta polypeptide)
- ANKRD36B (ankyrin repeat domain 36B)
- AQP1 (aquaporin 1 (Colton blood group))
- ASPN (asporin)
- ATP2B1 (ATPase plasma membrane Ca2+ transporting 1)
- BCL2A1 (BCL2 related protein A1)
- CCL20 (C-C motif chemokine ligand 20)
- CCL4 (C-C motif chemokine ligand 4)
- CCN2 (cellular communication network factor 2)
- CD320 (CD320 molecule)
- CD36 (CD36 molecule (CD36 blood group))
- CFB (complement factor B)
- CHI3L1 (chitinase 3 like 1)
- CHRDL1 (chordin like 1)
- COL11A1 (collagen type XI alpha 1 chain)
- COL1A1 (collagen type I alpha 1 chain)
- COL1A2 (collagen type I alpha 2 chain)
- COL6A3 (collagen type VI alpha 3 chain)
- CPE (carboxypeptidase E)
- CXCL8 (C-X-C motif chemokine ligand 8)
- DMXL2 (Dmx like 2)
- DST (dystonin)
- DUSP2 (dual specificity phosphatase 2)
- EGR1 (early growth response 1)
- ENO2 (enolase 2)
- ENPP1 (ectonucleotide pyrophosphatase/phosphodiesterase 1)
- FCER1G (Fc epsilon receptor Ig)
- FGF13 (fibroblast growth factor 13)
- FN1 (fibronectin 1)
- FOLR1 (folate receptor alpha)
- G0S2 (G0/G1 switch 2)
- GALNT6 (polypeptide N-acetylgalactosaminyltransferase 6)
- GOLGA8A (golgin A8 family member A)
- GPNMB (glycoprotein nmb)
- GPRASP1 (G protein-coupled receptor associated sorting protein 1)
- GRB14 (growth factor receptor bound protein 14)
- GUSBP3 (GUSB pseudogene 3)
- HCLS1 (hematopoietic cell-specific Lyn substrate 1)
- HP (haptoglobin)
- IFRD2 (interferon related developmental regulator 2)
- IGFBP3 (insulin like growth factor binding protein 3)
- ITM2A (integral membrane protein 2A)
- KCNMA1 (potassium calcium-activated channel subfamily M alpha 1)
- LINC00342 (long independently transcribed non-coding RNA 342)
- LOC100272216
- LOC390940
- LTBP1 (latent transforming growth factor beta binding protein 1)
- LYN (LYN proto-oncogene, Src family tyrosine kinase)
- MMP9 (matrix metallopeptidase 9)
- MXRA5 (matrix remodeling associated 5)
- MXRA7 (matrix remodeling associated 7)
- PCK1 (phosphoenolpyruvate carboxykinase 1)
- PECR (peroxisomal trans-2-enoyl-CoA reductase)
- PGGHG (protein-glucosylgalactosylhydroxylysine glucosidase)
- PIK3R1 (phosphoinositide-3-kinase regulatory subunit 1)
- PLIN1 (perilipin 1)
- PLOD2 (procollagen-lysine,2-oxoglutarate 5-dioxygenase 2)
- PLVAP (plasmalemma vesicle associated protein)
- PTGDS (prostaglandin D2 synthase)
- RBP4 (retinol binding protein 4)
- RELN (reelin)
- SCARB2 (scavenger receptor class B member 2)
- SCG5 (secretogranin V)
- SELENOP (selenoprotein P)
- SEMA3A (semaphorin 3A)
- SERPINF1 (serpin family F member 1)
- SERPING1 (serpin family G member 1)
- SGCB (sarcoglycan beta)
- SH3GL3 (SH3 domain containing GRB2 like 3, endophilin A3)
- SLC16A7 (solute carrier family 16 member 7)
- SRPRA (SRP receptor subunit alpha)
- STC1 (stanniocalcin 1)
- STEAP1 (STEAP family member 1)
- TF (transferrin)
- THBS1 (thrombospondin 1)
- THY1 (Thy-1 cell surface antigen)
- TIMP3 (TIMP metallopeptidase inhibitor 3)
- TMSB15A (thymosin beta 15A)
- TNC (tenascin C)
- TRPS1 (transcriptional repressor GATA binding 1)
- TYROBP (transmembrane immune signaling adaptor TYROBP)
- XIST (X inactive specific transcript)

Down-regulated or lower (65):
- U2AF1 (U2 small nuclear RNA auxiliary factor 1)
- KRT17 (keratin 17)
- S100A2 (S100 calcium binding protein A2)
- CDH1 (cadherin 1)
- ATG3 (autophagy related 3)
- CCNB2 (cyclin B2)
- RAE1 (ribonucleic acid export 1)
- AURKA (aurora kinase A)
- JUP (junction plakoglobin)
- NUSAP1 (nucleolar and spindle associated protein 1)
- PUF60 (poly(U) binding splicing factor 60)
- SLC38A2 (solute carrier family 38 member 2)
- KRT15 (keratin 15)
- KAZN (kazrin, periplakin interacting protein)
- TP53 (tumor protein p53)
- GPX2 (glutathione peroxidase 2)
- WDR82 (WD repeat domain 82)
- CCNA2 (cyclin A2)
- TOP2A (DNA topoisomerase II alpha)
- HSPA1A (heat shock protein family A (Hsp70) member 1A)
- UBE2C (ubiquitin conjugating enzyme E2 C)
- MAFF (MAF bZIP transcription factor F)
- TRIM29 (tripartite motif containing 29)
- ARHGAP29 (Rho GTPase activating protein 29)
- FHL2 (four and a half LIM domains 2)
- MALL (mal, T cell differentiation protein like)
- CLTA (clathrin light chain A)
- USP22 (ubiquitin specific peptidase 22)
- KRT23 (keratin 23)
- MYBPC1 (myosin binding protein C1)
- B4GALT5 (beta-1,4-galactosyltransferase 5)
- TXNRD1 (thioredoxin reductase 1)
- ASPM (assembly factor for spindle microtubules)
- AKR1B10 (aldo-keto reductase family 1 member B10)
- NEK2 (NIMA related kinase 2)
- ARID4B (AT-rich interaction domain 4B)
- SFN (stratifin)
- SERPINB5 (serpin family B member 5)
- TIPARP (TCDD inducible poly(ADP-ribose) polymerase)
- FOXO3 (forkhead box O3)
- RIPK4 (receptor interacting serine/threonine kinase 4)
- TFAP2C (transcription factor AP-2 gamma)
- CD24 (CD24 molecule)
- DNAJB1 (DnaJ heat shock protein family (Hsp40) member B1)
- CENPA (centromere protein A)
- CBR3 (carbonyl reductase 3)
- RNPS1 (RNA binding protein with serine rich domain 1)
- FGFR2 (fibroblast growth factor receptor 2)
- S100A7 (S100 calcium binding protein A7)
- GPSM2 (G protein signaling modulator 2)
- NR2F6 (nuclear receptor subfamily 2 group F member 6)
- TXLNA (taxilin alpha)
- IGSF3 (immunoglobulin superfamily member 3)
- KIF20A (kinesin family member 20A)
- MMP7 (matrix metallopeptidase 7)
- IVNS1ABP (influenza virus NS1A binding protein)
- CDC25B (cell division cycle 25B)
- DHRS2 (dehydrogenase/reductase 2)
- TACSTD2 (tumor associated calcium signal transducer 2)
- CDC20 (cell division cycle 20)
- S100A6 (S100 calcium binding protein A6)
- KRT13 (keratin 13)
- NET1 (neuroepithelial cell transforming 1)
- GDF15 (growth differentiation factor 15)
- PSCA (prostate stem cell antigen)
